Experiment: ELF3 KO CFPAC1 HUMAN GSE64558 RNASEQ DOWN
Species: Homo sapiens
Database: ChEA3 benchmark signatures
Content: genes that go down after a single transcription factor is knocked out, knocked down or overexpressed (GEO study)

Genes (172):
ABI3BP, ADAM19, ANO1, ANXA10, ANXA2, ATP5F1E, B2M, BCAR1, BSG, BTN3A3, CALR, CCND1, CEACAM6, CFL1, COX4I1, COX7C, CRABP2, CYB5B, CYBA, DDX39B, DDX5, DRAP1, EEF1D, EIF5A, ELF3,
FAU, FUS, GABRP, GAPDH, GNAS, GOLGA8A, GSTP1, H2AZ1, H3-3A, HHLA1, HLA-A, HLA-B, HLA-C, HMGB1, HMGB2, HMGN2, HNRNPA2B1, HNRNPAB, HNRNPD, HNRNPH1, HNRNPU, IGFBP3, IRF1, JUN, KRT19,
KRT7, KRT8, LENG8, LGALS3BP, LMNA, LRRK1, LUC7L3, MACROH2A1, MAT2A, MDK, MMP7, MT-CO1, MT-CO2, MT-CO3, MT-CYB, MT-ND1, MT-ND2, MT-ND4, MUC4, NME2, NOP56, NPM1, NR2F1, OGT, PABPN1,
PADI1, PFN1, PLAAT4, PLAT, PLEC, PLK2, PLP2, PNN, PPDPF, PPIA, PPIB, PSMA3, PSMA4, PSMB3, PSMB4, PSMB8, PSME1, PSME2, PTTG1IP, RACK1, RBM3, RGS2, RMRP, RPL12, RPL13A,
RPL15, RPL17, RPL18, RPL18A, RPL19, RPL23, RPL27, RPL27A, RPL28, RPL29, RPL30, RPL32, RPL34, RPL35, RPL36AL, RPL37, RPL37A, RPL38, RPL39, RPL4, RPL6, RPL7A, RPL8, RPL9, RPLP1,
RPLP2, RPS10, RPS11, RPS14, RPS15, RPS15A, RPS16, RPS17, RPS18, RPS19, RPS2, RPS20, RPS21, RPS23, RPS24, RPS25, RPS29, RPS3, RPS6, RPS7, RSL24D1, S100A10, S100A11, S100A6, SERF2,
SERPINE2, SNRPB, SREK1, SRSF11, SRSF2, SRSF6, STC2, SULF2, TFPI2, TM4SF1, TMSB10, TMSB4X, TNFRSF12A, TPT1, TRMT112, TUBA1C, TUBB2A, TUBB4B, UBA52, UBB, VMP1, WDR90
